Gene list: BRD-A54927599_KF 38789_PC3_6.0_h_10.0_um
Species: Homo sapiens
Database: Harmonizome dataset LINCS L1000 CMAP Signatures of Differentially Expressed Genes for Small Molecules
Set type: small molecule perturbation
Association: gene-small molecule associations by differential expression of gene following small molecule perturbation
Measurement: gene expression by L1000 assay

Increased expression (27):
- 1060P11.3
- ACTN4 (actinin alpha 4)
- ARMCX6 (armadillo repeat containing X-linked 6)
- C7 (complement C7)
- CFB (complement factor B)
- COL4A5 (collagen type IV alpha 5 chain)
- CSRP1 (cysteine and glycine rich protein 1)
- CXCL1 (C-X-C motif chemokine ligand 1)
- DDIT4 (DNA damage inducible transcript 4)
- DEPP1 (DEPP autophagy regulator 1)
- DLK1 (delta like non-canonical Notch ligand 1)
- FST (follistatin)
- HSPA1A (heat shock protein family A (Hsp70) member 1A)
- IGL (immunoglobulin lambda locus)
- IL6 (interleukin 6)
- JUN (Jun proto-oncogene, AP-1 transcription factor subunit)
- KCNK1 (potassium two pore domain channel subfamily K member 1)
- NEFH (neurofilament heavy chain)
- NNMT (nicotinamide N-methyltransferase)
- NR2F1 (nuclear receptor subfamily 2 group F member 1)
- NT5DC2 (5'-nucleotidase domain containing 2)
- PHLDA1 (pleckstrin homology like domain family A member 1)
- RHOB (ras homolog family member B)
- RPS4Y1 (ribosomal protein S4 Y-linked 1)
- RUNX3 (RUNX family transcription factor 3)
- SEL1L3 (SEL1L family member 3)
- WFDC2 (WAP four-disulfide core domain 2)

Decreased expression (20):
CDKN2C BTG3 BEX1 CANX CDA PRKAR2B UGT2B28 FGL2 FGG SCARB2 IVNS1ABP HOXA10 HPGD PLAC8 ADD3 CXADR SCGB2A2 PAN2 SKIC8 C6orf62
